# Zz-Type Zzz3 Atac Complex-Mediated GSE100009 2

Organism: Homo sapiens
Source: Enrichr library RNAseq Automatic GEO Signatures Human
Set type: genes differentially expressed between conditions of a GEO RNA-seq study

Up-regulated or higher (250):
RETREG3, IRAK2, EDC3, TMEM184B, ATOSB, SAR1B, VPS37B, EPHX4, TMEM91, FERRY3, SMPD1, DEF8, SLC16A6, MRPS9, PLD3, C3AR1, ERP44, ATP6AP1, DGCR2, RPRD2, TMBIM6, GRN, UBC, TPRG1L, MLLT6,
CLIP4, HLA-B, UBE2O, DNAAF4, MFAP2, OSBPL7, MED15, ALKBH5, AKR1A1, ELF1, OGFR, NCSTN, LIMK1, CASKIN2, BHLHE40, UBTD2, MYORG, CCDC80, ZNF92, MPZ, BCL6, PLCD3, RETSAT, ULK1, TOM1,
PITHD1, GLG1, PSAP, SLC26A11, MOAP1, ATP6V0D1, SIK2, TJAP1, XKR8, BAIAP2, RHOB, CYB561D1, ATP10D, ZMAT3, SLFN5, PBXIP1, RABL6, RNFT1, IP6K2, DDX24, GTF2B, GBP3, DUSP3, SKI, STX1A,
HSPB8, IST1, LGMN, ASAH1, DHRS7, SYNJ2BP, SRP14, CPEB4, KLF4, C12orf76, WASL, SDF2, DNASE2, COX7C, SCYL3, YPEL5, ASB2, IQCE, MANSC1, GOLGB1, SLC25A18, ZNF286A, NEB, ZFYVE26, OSGIN1,
CBX7, ARPC3, RNF19A, SLC25A20, MTMR14, SLC25A46, KIAA0319L, CCDC28A, HLA-C, TRIB1, N4BP2L2, MKNK1, VPS18, C22orf39, STAT3, ZDHHC11, C19orf12, PGM2L1, RO60, TMEM59, ACSL5, MTF1, TADA2B, PLEKHA8, KDM6B,
CCPG1, ACTR10, C1orf216, BAHD1, HERPUD1, MGAT4B, MAP7, PCYOX1, ZER1, SEL1L3, ADAM17, TAS1R3, ATXN7L3B, MAN1B1, BRK1, ADGRE5, SH3GL1P3, PEX11B, BMAL1, MAVS, FAM168A, ATP6V0E1, PLA2G15, SLC39A7, MAGEA10,
PLEKHO2, SPTBN5, IRGQ, FCHO2, GCNT2, CHMP1B, KAT14, CCDC90B, ANKRD10, JUNB, MLYCD, AMFR, NPC1, TULP3, PCMTD1, SERINC3, KLHDC3, OSMR, BSDC1, H6PD, B4GALT1, CRY2, SATB1, SMCR8, DCAF5,
IL13RA1, BCL2L13, SLC40A1, LMBR1L, CLN5, ADAM19, EDRF1, TBC1D20, CHURC1, SLC41A3, MEF2D, CCDC69, BDH2, SLC11A2, TRIM38, CSRNP2, RMND5A, CDKN1B, TCTN2, MGRN1, DHRS7B, EIF2AK3, TUSC2, SLC35D2, ZBTB40,
CCNYL1, PRCP, SF3B1, IFNGR1, TMED5, ITGA5, PON2, AQP1, LMBRD1, RNF146, SLC48A1, ADD1, SEMA6D, LIPH, HLA-E, IQCB1, SUPT5H, PRKAB2, RIT1, MR1, ASB13, UBE2Q2, MIA3, DUSP16, ABHD4,
CCNP, ECM1, ZNF540, MKRN1, ACER2, STX6, CROT, CASP7, GABARAPL1, PSEN1, WBP1L, NUTM2D, CDC37L1, WDR48, STX12, ITPKC, EGR4, TECPR2, TGFB3, ARL6IP5, ANKRD40, IFT46, ZFP36L1, AP5Z1, CLU

Down-regulated or lower (250):
SRM, DHFRP1, IPO4, HMMR, TOMM22, CENPM, STX8, AC012314.5, TMX2P1, RPE, RHBDD1, CERS2, CXCL2, ABI2, LRRCC1, RAB14, CDK8, TEDC2, RNASEH2A, MBNL1, HNRNPA3, TMPO, ZC3H13, RPL23, RPL35A,
IGF2BP2, DACH1, CCDC18, SF3B3, PDE10A, CAMK4, UBE2S, ALG10, BOP1, PRR16, RNGTT, SAPCD2, CKAP4, RFC4, APLN, SNRNP25, CLOCK, NDUFAB1, HGH1, G2E3, RAPGEF6, RPS9, EIF4A1, RPL3, NPM1,
ZFP91, RRN3, SRP9, NLN, MRPL24, NUP205, PAXX, YY2, NME1-NME2, SNX7, RAP1GDS1, C19orf48P, DOCK10, TXNDC5, SATB2, KRR1, NDE1, TIMM13, RPL8, APBB2, TCP1, ELK3, TAF9B, NHP2, MOB1B,
OSBPL10, IRAK1, RP11-345J4.5, VARS1, CCP110, RAD54L, UTP20, SPDL1, TERT, ZC3H7A, CA2, POLQ, SRFBP1, CCND1, RPL17, NIP7, SEPTIN11, WDR4, IVNS1ABP, ATP1A3, PDE7A, HMGA2, RPL6, SLC4A7, C1QL1,
USP5, GTF2H2C_2, MYBBP1A, RPL7, CDC7, FAR2, TMEM263, HS2ST1, GBX2, RPL26, AC012314.4, NAGA, ITGA4, TENT4B, BOLA2B, LHFPL2, CDT1, PRIM1, IFRD2, SRSF1, HAUS6, CMIP, AC012314.6, MAP1B, NUCKS1,
MTBP, NEDD1, RPS7, EIF4EBP1, MRPL37, TEDC1, NUMB, SMC4, SSR2, HNRNPA1, PABPC1, HNRNPH1, NCBP2, CCT5, SUCLG2, FBXO43, POLD1, MRPL23, DRAP1, AK4, RPS26, WSB2, CTD-2116N17.1, RAI14, XPO1,
BOLA2, MDFIC, EPHB4, RECQL4, SMC1A, CHML, B3GNT2, RCC1, RPL14, PRMT6, CCDC86, FBXO38, NSA2, CCNB1, FANCB, GPR37, SLC25A40, TMEM65, KIF5C, PCLAF, SMAD5, ARHGEF39, DPP9, DSN1, SNRPC,
GTF2H2, RPL34, SLC25A10, TUBG1, DNMT1, HMBS, EEIG2, CD9, FUBP1, TCAF1, CDCA3, RRP15, PTGES2, RUVBL2, TSNAX, SPIN4, TCEA1, DNAJC8, NXPH2, POLA2, AC012314.3, RACK1, PAK2, PITPNC1, AC012314.1,
RPL32, TGDS, FIBP, RPS3AP26, TMEM168, PRMT1, RPS8, CDKN2C, CENPI, HORMAD1, DFFA, SDC1, SMIM20, RPL38, AC012314.2, ASRGL1, PSMB6, ZC3H15, MRPL12, DMXL2, PPAN, ACTG1, RTEL1, HSPA8, ASAP1,
STRBP, TFB2M, MYO1C, DSCC1, PPM1E, ZNF704, PSRC1, TCAF1P1, RPL7A, ASL, HRAS, CIP2A, CEP57L1, ARPC1A, PFAS, MRPL3, PLAC8, NRG1, KNSTRN, MRPL1, RPS24, EEF2K, CENPH, LONP1, PSMA7

Study: GSE100009
